Organism: Homo sapiens
Source: Enrichr library LINCS L1000 Chem Pert Consensus Sigs
Set type: genes differentially expressed after treatment with a drug or compound
Resource: https://maayanlab.cloud/sigcom-lincs/#/Download

Up-regulated or higher (249):
GNG11, KRT2, SLC75A1, PPIF, PITPNC1, EBNA1BP2, FBL, SLC35G2, WWTR1, CPE, DACT1, SPATA20, STK32B, IKZF1, PIP4K2A, PXDN, PRTN3, EGF, TFAP2C, ECHDC3, TLE4, KLK12, SOX9, S100A7, CTSG,
CHMP4A, CST7, SDC1, CCL2, TOX, CAPN15, PLCXD1, HMG20B, CSRP2, HSD17B2, ADAM12, SRM, CDHR1, KRT14, ALDH1A3, RPL5, SCG5, AGT, FABP5, CD34, PEG10, EEF1A2, ALDH3B2, RABGGTB, CRISP3,
SERPINE2, HMGCS2, SFRP1, APRT, SERBP1, APOD, AGAP1, PIP4K2B, CXCL12, RCAN1, AFP, CXCL14, SCGB2A1, LEFTY1, FBXL12, TBC1D31, RGS1, PTPRN2, BAALC, MRC2, CD99, COL7A1, POLR3G, MAGEA12, COL6A2,
TEX10, AK4, EPN2, UBE3C, PCOLCE, CRCT1, TNFRSF10B, TPBG, DYRK3, SLC39A4, TRHDE, NUP62, PI3, MGLL, TNC, ALOX5AP, DZIP1, SLC4A4, GATM, FGFR1, G3BP1, RAN, GALNT6, PIP, CA2,
TM4SF1, PPP1CA, CALML3, ACADM, POGLUT2, IL17RB, MUC16, ADI1, HPRT1, KCNE4, ITM2C, KLK8, MAGEA6, NOP16, MAN2A1, PDGFRA, AOC1, TFF3, HPCAL1, PEG3, AKIRIN1, COL6A1, DUSP2, BBOX1, COL5A3,
OXTR, PYGB, DEFB1, WNT5A, RAB40B, ITM2A, GAS2, CBX1, FAM162A, CEACAM7, SERPINA3, EGR3, SPARC, PCNA, PAEP, GLI2, CYB561, NTRK2, PITX1, SPRY2, BOP1, CRABP2, MCM4, PDZRN3, AKR1B10,
S100A9, TYMS, AZGP1, PRPS2, KIT, DSG1, TSPAN7, KLK5, IL11, PCOLCE2, PDZK1IP1, RUNX3, KCNMA1, CX3CR1, MAGEA3, HNMT, TGFBR3, LIF, KRT1, MRPS2, IFRD2, KIF3B, HAT1, TCFL5, PROM1,
PLAGL1, SLC3A1, SUB1, DNTT, PFKP, TSEN2, BICC1, PGAM1, RBPMS, PITX2, CD200, IMPA2, DOK5, BPHL, ANXA6, TNIP2, CLCA1, AKR7A2, SPAG16, ANK2, DHRS2, SYNM, OXA1L, PDZD2, PCK1,
MSX1, TFPI2, ABCC4, TFF1, SMARCA1, ZBTB10, TNNT1, SERPINA6, INAVA, GPRC5B, ADD3, TRPS1, CCND2, ARG1, CRABP1, DLK1, TSPAN5, CEACAM8, KLK11, CCL20, CORO1A, CREB3L1, EIF4E, SEZ6L2, PADI2,
FCGBP, ADAT1, SLC6A3, STK10, NPTX2, CEMIP, SCGB2A2, FGFR3, SYNDIG1, TLR4, PXMP2, PTP4A3, IGSF3, DDX21, COTL1, CLDN10, SCGB1D2, UGT2B28, MGAM, QPRT, CA12, SLC26A3, MAB21L1, RRS1

Down-regulated or lower (242):
ABCC5, ABHD4, ACAT2, ACP2, ACVR1, ADAMTS1, ADGRF5, ADGRG2, ADGRG6, ADH1B, AFF1, AHNAK2, AKAP12, ALCAM, ALDH1A1, ANOS1, APLP2, APOC1, AQP3, ARHGDIB, ARIH1, ARL4A, ASPN, ATF3, ATF7IP,
BANK1, BASP1, BGN, BHLHE41, BID, BIRC2, BTBD3, BTG2, C2, CASP10, CAST, CAV1, CAV2, CAVIN2, CCL18, CCN1, CCN2, CCNB1, CD163, CD46, CD52, CD55, CD9, CDH1, CDK14,
CELF2, CES1, CHAC1, CHIC2, CHP1, CIAPIN1, CLDN1, CLIC3, CLU, CNOT4, CSF2RB, CSNK1A1, CST3, CXCL9, CYB5R1, CYP1B1, CYP3A4, DACH1, DDIT3, DEPP1, DES, DLC1, DOCK9, DST, DUSP14,
DYNC1H1, ECM1, EDEM1, EFEMP1, EIF4G3, ELL2, EMP1, ENO2, EXT1, FADS3, FAM3C, FBP1, FGD6, FGF9, FMO3, FNDC3B, FOXC1, FRMD4B, FUCA1, FZD6, GABARAPL1, GADD45B, GBE1, GBP1, GDF15,
GLIPR1, GLUL, GPRC5A, GPX2, GSDME, GULP1, HLA-DMB, HOMER3, HS3ST2, HSD17B6, HSPG2, HTATIP2, HTR2B, IFI27, IRF6, ITFG1, KDM6A, KMO, KRCC1, KRT18, KRT7, LBH, LGR5, LIPG, LTBP2,
LUM, LXN, MALL, MAN1A2, MAOA, MARCO, MBNL2, MCOLN1, MET, MGP, MMP12, MMP7, MNAT1, MS4A1, MSLN, MXRA5, MYO1B, NAT1, NDRG4, NEDD9, NNMT, NOTCH2, NPL, NPTN, NPY,
NR1D2, NR3C1, NT5E, NTS, OPN3, OSBPL10, OSR2, PALLD, PBX3, PCSK2, PDE8B, PF4, PGD, PIK3C2B, PIP5K1B, PLEKHJ1, PLN, PLXNB2, PON2, PPBP, PPL, PRKAR2B, PRPF4, PSAP, PSMD2,
PTBP3, PTP4A1, RBM34, REEP1, RERE, RHOB, RNF128, S100P, SAT1, SCEL, SCGB1A1, SCYL3, SEL1L3, SERPINB9, SERPING1, SFTPD, SGK1, SIDT2, SLC30A1, SLC31A2, SLC3A2, SORBS2, SPINT2, SQSTM1, SSBP2,
ST6GALNAC2, STMN2, STOM, STS, SYBU, TAGLN, TAP1, TBC1D9, TCF12, TCIM, TES, TG, TGFA, TGFBR2, TGM2, THBD, THBS1, TIE1, TM4SF4, TM7SF2, TMBIM1, TMEM123, TNFSF10, TPD52L1, TRIM38,
TSPAN1, TSPAN13, TSPYL4, TUBB6, TXNDC9, TXNIP, TXNL1, UBAP2, UNC50, VAMP8, VWF, WDR7, ZBTB16, ZBTB38, ZFYVE26, ZNF185, ZNF318

Gene set: Icilin
